Organism: Homo sapiens
Source: Harmonizome dataset Carcinogenome Chemical Perturbation Carcinogenicity Signatures
Set type: small molecule perturbation
Association: gene-small molecule perturbation associations by differential expression of gene following small molecule perturbation
Measurement: gene expression by L1000 assay

Increased expression (20):
- UBQLN2 (ubiquilin 2)
- EAPP (E2F associated phosphoprotein)
- P4HTM (prolyl 4-hydroxylase, transmembrane)
- DYNLT3 (dynein light chain Tctex-type 3)
- NMU (neuromedin U)
- PAF1 (PAF1 component of Paf1/RNA polymerase II complex)
- CEBPD (CCAAT enhancer binding protein delta)
- CHN1 (chimerin 1)
- SFTPB (surfactant protein B)
- ANO10 (anoctamin 10)
- BIRC2 (baculoviral IAP repeat containing 2)
- SRC (SRC proto-oncogene, non-receptor tyrosine kinase)
- IKBKE (inhibitor of nuclear factor kappa B kinase subunit epsilon)
- EVL (Enah/Vasp-like)
- SOCS2 (suppressor of cytokine signaling 2)
- GATA2 (GATA binding protein 2)
- CYCS (cytochrome c, somatic)
- BRCA1 (BRCA1 DNA repair associated)
- TSPYL4 (TSPY like 4)
- CEP57 (centrosomal protein 57)

Decreased expression (34):
IARS2 DHRS7 KDM3A CNDP2 CASP7 CCNB1 C2CD5 ALDH1A1 ADI1 MAPK13 TWF2 AZGP1 ST6GALNAC2 PRPF4 CCNB2 PECR NR2F6 SCAND1 FBXL12 ICAM3 MAP7 ALDH7A1 ETNK1 PKDREJ DDIT4
PAFAH2 RPRM TAF5L TOR1B UTP6 CMAS TPK1 ARL4A APOBEC1

Gene set: CRCGN008_HEPG2_24H:F24
triprolidine.hcl monohydrate 1.19 um perturbation at 24 h in HEPG2 (Carcinogenome)
